Gene list: Berberine (chloride hydrate)_SHP-77
Species: Homo sapiens
Database: Harmonizome dataset Tahoe Therapeutics Tahoe 100M Perturbation Atlas
Description: Berberine (chloride hydrate) perturbation in SHP-77 cell line (Tahoe Therapeutics)
Set type: drug perturbation
Association: gene-drug perturbation associations by differential expression of gene following drug perturbation
Measurement: gene expression by RNA-seq

Increased expression (100):
TENM1, SASH1, HSPA5, ROBO1, CNKSR3, GRIK1, SLC7A2, SNTG1, FHIT, RIMS2, PCDH9, TXNRD1, CDH12, PEG10, DNAH5, YWHAE, PCSK1, NCKAP5, H1-0, NAMPT, RIT2, TRIO, SLCO3A1, TCF12, AGMO,
HDAC9, JAZF1, ELL2, MDGA2, ADGRL2, ATP8B1, SLC5A3, RERE, PJA2, SINHCAF, SLC35F4, SCARB2, CHST11, RAD51B, LSAMP, YWHAZ, CA8, TUBB, ERRFI1, NPAS3, DST, MAPKAP1, TOX, KCNH7, ZNF804A,
KLF7, EFNA5, TIPARP, PITPNM2, STXBP5, IGF1R, NOVA1, TPM4, IMMP2L, PDE4B, FAT1, SOD2, PCBP3, UBR5, AOPEP, GLCCI1, TBL1XR1, CDH10, TPK1, KIAA0825, FARP1, TRAPPC9, CANX, PRC1, RAD21,
THSD7A, ETV6, MIPOL1, SPG11, DYNC1H1, SAMD3, RNF213, GPC5, TOX3, TBC1D5, SLC44A5, DACH1, NCOA7, TMEM178B, FARS2, FBXL17, INHBA, CHD7, RLIM, ATP1B1, NR3C1, ARF1, FOXP2, DISC1, KCND2

Decreased expression (100):
IGFBP2 NDRG1 CALCA SGIP1 STC1 RPS6 RPS21 PDE10A RPL37A MT2A RPS8 KTN1 RPS3 MATR3 RPS12 RPL26 PTMA GPC6 ACTG1 NALF1 RPS19 NAP1L1 TENT5A RPS2 RPL37
CPE PRRC2C PNN LUC7L3 RPS17 ADARB2 RPL11 NUCKS1 ATP5F1B GAPDH RPL8 P4HB PFN1 IFI6 CAMK1D VEGFA RPS25 SMOC1 S100A9 CENPF RPL17-C18orf32 ENO1 GBE1 ADAR ATP5F1E
ISG15 SET UQCRB RPL7 RORA RACK1 PAEP CHD1L PNISR SNAP25 BNIP3L EIF5B RPLP1 TCERG1 MCL1 LOC112694756 SCFD1 LINGO2 HM13 SIK3 BCLAF1 RPL38 HSPA9 NANOS1 DNAJC3
TMSB10 RPS23 HSP90AB1 TPT1 DSTN SRSF4 TNKS PCM1 HNRNPDL KHDRBS1 RPL21 ST18 RPS29 MCTP1 COX6C SRSF11 XPO1 GRAMD4 TRA2B PABPN1 RPS15 RPL36AL ESRRG CALR PPME1
